Organism: Homo sapiens
Source: Enrichr library RNA-Seq Disease Gene and Drug Signatures from GEO
Set type: genes differentially expressed between conditions of a GEO RNA-seq study
Resource: http://www.ncbi.nlm.nih.gov/geo/

Up-regulated or higher (496):
CHL1, ANKRD50, SPTAN1, KIAA1328, LIX1, KCTD16, HNRNPH1, KIDINS220, USP47, RB1CC1, NLGN4Y, MLLT3, SLC38A1, KLHL9, BAZ2B, SOX11, EPHA3, XRCC5, GRIA2, BLTP1, RLF, MIB1, PHIP, MAN1A2, IARS1,
HNRNPU, NONO, IRGQ, NRXN1, DYNC1LI2, CBX5, PLPPR1, BCLAF1, MEIS1, FAM171B, KIF3A, SLC4A7, ALPK2, PHF3, RAN, MTHFD2, TMEM132B, SP3, ZNF451, SPECC1L, PSMD1, MTMR9, CDV3, REV3L, NAV3,
FAM169A, ATRNL1, MEIS2, DMXL2, GPRASP2, DDX17, CTNNB1, CDH2, KIFAP3, ANKRD12, CNTN1, COL4A1, PDS5B, DDX5, CEP170, MSANTD3-TMEFF1, PRKACB, VCAN, LTN1, MICA, ATP2B1, MYH10, ZNF286A, BZW1, RAPGEF2,
SLC30A9, ANKRD36C, CAMTA1, BCAT1, JAK1, PPIP5K2, MGA, SCG2, FZD3, DUSP4, ZFR, CHD9, KLHL24, CNR1, LUC7L3, ORC4, ATRX, SLCO5A1, RUFY3, CTNNA1, HIPK3, PICALM, SRSF3, SKIL, DHX9,
DCP2, SCN2A, NGRN, CALM2, NWD2, PDE4DIP, LIFR, PCDH17, SHOC2, PRKDC, SHC3, PLXDC2, ZDHHC17, DCBLD2, CSMD3, SYNE1, ACVR2B, ZNF146, MAP2, KIF5C, CANX, H4C5, EPRS1, BACH1, NARS1,
LRPPRC, LRRTM4, ADAM10, DOCK4, EIF5, FAT3, GOLGA4, MED13, TTN, STMN1, SMCHD1, RPS4Y1, SEC23A, RALGAPA1, AASDHPPT, MACF1, SMAD2, FRK, AKAP12, DICER1, TP53BP1, ARHGEF12, HERC1, PPP1CB, SMC2,
RGS4, GRIA1, GOLGB1, SCYL2, FEM1B, RPL9P8, PBRM1, SET, SLC8A1, CAPRIN1, KTN1, CDH6, RIMKLB, PJA2, ZBTB38, LPGAT1, RPL7, ZNF562, ALCAM, TWF1, WDR74, SBNO1, ST8SIA4, PLCG2, INTU,
PKIA, HSPA4, CCT2, CAPZA1, ZNF148, TFRC, PIK3R3, NOPCHAP1, LRP1B, SACK1A, ADH5, SCN3A, SV2C, ZMYM2, COPB1, TULP4, FAT1, ADGRV1, EPHA7, MATR3, CXADR, TIA1, CALM1, DST, DDB1,
PPP1R12A, CLASP2, CTNNA2, AHNAK, NRCAM, SUGT1, IL6ST, SMARCAD1, PCDH9, ZNF124, CNST, CLTC, USP34, THRAP3, XKR4, FSIP2, DPYSL2, ZNF91, ATP13A3, ELAVL2, UBE3A, GTF2I, SPAG9, QKI, ARIH1,
LIN7C, HLA-DQA1, SKIC3, VMA21, XPR1, MYL6, HMGCR, AKAP6, ZNF518A, KIAA0232, CAMK2D, LARS1, EIF3A, THSD7A, ZDHHC2, HECTD1, OPA1, EIF4B, HLTF, CDS2, EPS15, NCOA4, FNBP1L, TMSB10, TBL1XR1,
HSP90B1, G3BP1, USP22, SLIT3, SENP6, RAPGEF6, FAM241A, EXOC5, BLOC1S6, LRRN3, RANBP6, RCAN2, TBC1D8B, UBC, FLNA, HAPSTR1, ROBO1, PPP1R9A, ECPAS, ATXN3, EIF4A2, TSHZ1, CASP3, HMGCS1, PSAP,
RLIM, DDX1, PRKAR1A, CDC42, HMGN1, TPR, ATF4, CEP97, ZNF518B, RAB27B, ATP5PD, ATP9A, TRIP12, NTRK3, ZNF462, NRSN1, PLLP, PDE4B, CSRNP3, CCDC88A, TSHZ2, PAFAH1B2, MDM2, RANBP2, CCT5,
FXR1, NBEA, POLR2B, STOX2, CLCN3, TET2, ADGRL3, VPS13C, ZNF24, EIF4A1, PPEF2, CYLD, GOLM1, SPTBN1, ARL6IP1, LRP6, AP000769, TRIO, DDX3Y, NUFIP2, MMP16, KIF5B, LAPTM4B, IBTK, FBXW7,
ATP5F1A, BDP1, LBH, MYCBP2, TAOK1, TXNIP, TNRC6B, PANK3, JMJD1C, JAKMIP2, DYNC1H1, CDC5L, MAGED2, APC, ZNF638, AC010970, CEP350, BOD1L1, N4BP2L2, CDH11, CHRM3, C11orf58, SMARCA5, PCSK5, USP15,
DHX15, H1-4, PAFAH1B1, CAND1, RPL4, PRPF40A, ACTR3, DOP1A, WDR47, ARRDC3, RP11-382A20, PHF14, TNPO1, ZNF644, WARS1, ITGB1, ZNF770, BIRC6, DOCK7, CHD1, HSPA13, ZBTB10, CSDE1, EDIL3, NRP1,
KDM1A, SF3B1, ZYG11B, MAPK1, ZNF292, TMEM45A, PRUNE2, GPBP1, PTEN, RAD21, MORC4, AGTPBP1, SUPT16H, RBM39, ATP6V1A, IPO5, NBAS, CNOT7, MYH9, ICE1, N4BP2, PTP4A1, HSPA8, GAP43, SOD2,
ACSL3, KALRN, G3BP2, GDI2, LRRC49, SFMBT2, PTCH2, KPNA5, NSD1, ZNF354B, UBA6, VEZT, KDM5B, VMP1, CYP51A1, TOP2B, NPM1, CSNK1A1, USP9Y, SETX, NUCKS1, PTBP2, WNK3, EEF1A1, PGM2L1,
RBBP4, ANK2, ARHGAP5, HNRNPDL, MAPK10, NELL1, ANKRD36, FRYL, LDHB, IVNS1ABP, SLC4A8, PIK3R1, SMC3, PTGR3, DNAJC10, LCOR, CHD4, ABCA1, SESN3, PDS5A, SLC5A3, ZNF121, UBR1, SCN9A, RC3H2,
RPN1, KIF21A, ZFAND5, ADGRL2, VIM, RUNX1T1, LARGE1, ECEL1, PDP1, SLIT2, RPAP2, BRWD1, OSBPL8, NDUFS1, RIF1, MIPOL1, EZR, ASTN2, SLC44A5, AKAP9, VCP, ANXA2, NELL2, ALMS1, MAPK6,
IDH1, FOXP1, TRIM2, ATM, MYO1B, SNX6, PCM1, NRIP1, KLHL7, KIF1B, SON, DDX6, RAB18, SACS, UNC5C, U2SURP, PLK2, ARHGAP21, INPP5F, MYO9A, TTC3

Down-regulated or lower (493):
ABCA3 ABI2 ACHE ACLY ACOT7 ACTB ACTG1 ACVR1B ADD1 ADGRL1 AGPAT1 AGRN ALDOA ALDOC ANKFY1 ANKRD52 ANKS1A AP1S2 AP2B1 AP3D1 APC2 APLP1 APP ARCN1 ARF1
ARF3 ARF4 ARHGAP33 ARHGAP36 ARHGDIA ARID1A ARL10 ASAP1 ATAT1 ATN1 ATP13A2 ATP1A3 ATP1B1 ATP2A2 ATP5F1B ATP6AP2 ATP6V0A1 ATP6V0C ATP6V0E2 ATXN10 ATXN2L AUTS2 B4GALNT1 B4GALT5 BACH2
BAG6 BASP1 BAZ2A BEX3 BLCAP BRD2 BSG BSN CACNG4 CACNG7 CADM1 CADM3 CALM3 CAMK2N1 CAPNS1 CAPZB CARM1 CASK CBL CCDC184 CCNI CDK16 CDK5R2 CELF3 CELSR2
CFL1 CIC CKB CLIP3 CLPTM1 CLSTN1 CLSTN3 CMIP CNTFR COL1A1 COL6A1 COTL1 COX5A CPLX2 CRABP1 CREBBP CRMP1 CS CSNK1D CSNK1E CTDNEP1 CYB5R3 CYFIP2 DBN1 DCAF7
DCTN1 DCX DDAH1 DDX39B DHCR24 DISP2 DLGAP4 DNM1 DPYSL3 DPYSL5 DUSP8 DVL3 DYNLL1 DYNLL2 DYNLRB1 EEF1A2 EIF1 EIF1AX EIF1B EIF3C EIF4G1 EIF4G2 EIF4G3 EIF5A ELAVL1
ELAVL3 ELAVL4 ENAH ENO1 ENO2 EPB41L1 EPN1 EVL FADS2 FAIM2 FAM168A FAM219A FASN FGF13 FHL1 FKBP8 FLOT1 FLOT2 FRY FSCN1 FTH1 FTL FUS FXYD6 GABARAP
GABBR1 GABRA3 GANAB GAPDH GDI1 GLRA2 GNAO1 GNAS GNB1 GNB2 GNG2 GNG4 GPI GPM6B GPR173 GRB2 GRINA GSE1 GSK3A GSK3B H1-0 H3-3B HECTD4 HIP1 HIPK2
HMGA1 HNRNPA2B1 HNRNPA3 HNRNPD HNRNPH3 HNRNPUL1 HNRNPUL2 HOXA4 HOXA5 HOXB3 HOXB5 HOXC4 HSP90AA1 HSP90AB1 HSPA5 HUWE1 IDS IGLON5 ILF3 INA ISLR2 JPH4 KDM5C KDM6B KHDRBS1
KHSRP KIF1A KIF21B KIF3C KIF5A KMT2A KMT2D L1CAM LARP1 LDHA LDOC1 LENG8 LINGO1 LRP1 LRRC4B MAGED1 MAP1A MAP1B MAP4 MAP4K4 MAP6 MAPK8IP2 MAPRE1 MAPRE2 MAPRE3
MAPT MARCKSL1 MAST1 MAZ MBTPS2 MEX3A MIDN MIF MLF2 MLLT11 MORF4L2 MPPED2 MSL1 MT-ATP6 MT-CO2 MT-CO3 MT-CYB MT-ND1 MT-ND2 MT-ND3 MT-ND4 MT-ND4L MT-ND5 MT-ND6 MTATP6P1
MTCL2 MTND2P28 MTND4P12 MTRNR2L1 MTRNR2L12 MTRNR2L4 MTRNR2L6 MTRNR2L8 MYC MYO5A NACAD NAP1L3 NAV1 NCALD NCAM1 NCAN NCOA6 NCOR2 NDFIP1 NDST1 NEDD4L NEFL NEFM NFASC NKAIN1
NLGN2 NMNAT2 NNAT NOL4L NOLC1 NOVA1 NOVA2 NREP NRP2 NRSN2 NRXN2 NSG1 NSMF NT5DC2 NUCLEOLIN OAZ2 OCRL OLFM2 ONECUT2 ONECUT3 PA2G4 PABPC1 PACS1 PAFAH1B3 PAK2
PAK3 PARP6 PCBP1 PCBP2 PCBP4 PCDHGB6 PCDHGC3 PDIA3 PEBP1 PEG10 PFN1 PFN2 PGAM1 PHOX2B PIANP PIK3R2 PIP4K2B PIP5K1C PITPNA PKD1 PKM PLBD2 PLD3 PLEKHA6 PLPPR2
PLPPR3 PLXNA1 PLXNA3 PNMA1 POGZ POLR2A POM121 POM121C PPP1R11 PPP2R1A PPP3R1 PRKACA PRPF8 PRR36 PRRC2A PRRC2B PRRC2C PRRT2 PRTG PSME3 PTMA PTMS RAB11B RAB3A RAB3B
RAB5B RAB6A RAB6B RAB7A RAC1 RAI1 RAPGEF1 RBFOX1 RBP1 REEP1 RERE RIPOR1 RNF10 RNF157 RNF187 RNF44 RPL12 RPL15 RPL18A RPL27 RPL28 RPL39 RPL8 RPLP1 RPLP2
RPRM RPS15 RPS16 RPS2 RPS4X RPSA RTL8C RTN1 RTN3 RUSC1 RUSC2 SALL2 SARAF SARM1 SBK1 SCAMP5 SCARB2 SCD SCN3B SDC3 SEMA3C SETD5 SEZ6 SEZ6L SEZ6L2
SF1 SHANK1 SHROOM2 SLC18A3 SLC24A3 SLC25A23 SLC25A6 SLC5A7 SLC7A1 SLC9A6 SLIT1 SMARCA4 SMC1A SMG7 SMS SNCG SNRNP200 SOS1 SOX12 SPEN SPOCK1 SPOCK2 SRCAP SREBF2 SRGAP3
SRRM2 SRRM4 SSBP3 SST ST13 ST8SIA2 STMN2 STXBP1 SULF2 SV2A SYN1 SYT3 SYT4 TANC2 TCAF1 TGOLN2 TIMP2 TLCD3B TLE4 TLE5 TMEM35A TMEM59L TMSB4X TNPO2 TOMM20
TP53I11 TP53INP2 TPGS2 TPI1 TRIM67 TSPAN7 TSPYL4 TTYH3 TUBA1A TUBA1B TUBB TUBB2A TUBB2B TUBB3 TUBB4A UBA1 UBAP2L UBE2QL1 UBE2R2 UBE2V1 UBQLN2 UBR4 USB1 USP11 VAMP2
VANGL2 VAT1 VAT1L VGF WASF1 WIZ WNK1 WNK2 WSB2 YBX1 YLPM1 YWHAE YWHAG YWHAQ YWHAZ ZCCHC12 ZMIZ1 ZYX

Gene list: FUS Motor Neuron Knockdown GSE77702
Study: GSE77702
